Gene set: Toxic Crucial Trigger Autonomous GSE78730 1
Species: Mus musculus
Database: Enrichr library RNAseq Automatic GEO Signatures Mouse
Study: GSE78730
Set type: genes differentially expressed between conditions of a GEO RNA-seq study

Up-regulated or higher (250):
Abhd17c, Acbd5, Actr3, Akirin2, Alcam, Ap1s2, Ap2m1-ps, Ap3s1, Arf4, Arl1, Arl4a, Arpc2, Atp5me, Atxn10, Bag1, Basp1, Bclaf1, Bex4, Bnip3l, Cacybp, Cat, Cbx3, Ccdc112, Ccdc181, Ccdc88a,
Ccni, Cct4, Cct8, Cd24a, Cdc42, Cdc5l, Cetn3, Cfap36, Cfdp1, Cggbp1, Chmp2b, Cmpk1, Cnih1, Cops2, Cox5a, Cul3, Cwc15, Dach1, Ddx1, Ddx10, Dek, Dnaja1, Dnaja2, Dnajb11, Dnajb6,
Dnajc2, Dnajc9, Dr1, Dstn, Dut, Eef1a2, Eid1, Eif1ax, Eif1b, Eif2s2, Eif3a, Eif3j2, Elavl4, Fam177a, Fbxo11, Fbxo7, Fip1l1, Fkbp3, Fth1, Rufy3, G3bp2, Gars1, Gdi2, Cycs, Gm13340,
Gm13456, Gm14173, Gm15500, Gm15542, Gm15660, Gm28438, Gm29216, Gm4204, Gm6170, Gm6689, Gm8355, Gm9531, Gm9794, Gpbp1, Gspt1, Hdac2, Hdgfl3, Hmgb1, Hmgn5, Hnrnpab, Hnrnpd, Hnrnph2, Hsp90aa1, Hsp90ab1, Hspa4,
Hspa9, Hspd1, Htatsf1, Id2, Ift74, Ik, Itgav, Khdrbs1, Kif2a, Kras, Dld, Map2, Map4, Mapk8, Marcks, Matr3, Mettl9, Mia3, Mrpl42, Msantd4, mt-Cytb, mt-Nd2, mt-Nd4, Mtdh, Mtres1,
Naa50, Nap1l1, Nap1l3, Ndufa10, Ndufa12, Ndufaf2, Ndufb10, Nifk, Nkap, Nkrf, Nol7, Npm1, Nsa2, Nucleolin, Nudt4, Otud6b, Pabpc1, Paics, Pcbp2, Pfdn5, Pgrmc1, Phax, Ppig, Ppil4, Ppp1cb,
Ppp1r2, Ppp2r2a, Ppp3r1, Psip1, Psmd12, Psmd14, Psmd7, Pten, Ptges3, Ptges3-ps, Ptp4a1, Rab10, Rab1a, Rab6a, Rab9, Rabep1, Rac1, Rad23b, Rala, Ranbp1, Rap1a, Rap1b, Rap2c, Rbm17, Rcn2,
RP23-457I3.2, Rpl14-ps1, Rpl21, Rpl28-ps1, Rpl35rt, Rpl4, Rps23, Rps24, Rps25-ps1, Rps7-ps3, Rsl1d1, Rtn3, Rtn4, Rtraf, Sarnp, Scg3, Sec62, Sem1, Septin7, Serbp1, Serf1, Sfr1, Sh3bgrl, Sh3glb1, Skp1,
Smap1, Smim10l1, Snrnp27, Snx2, Snx6, Sobp, Spred1, Srp54a, Ssb, St13, Stmn1, Sub1, Sumo1, Sumo2, Syn1, Taf7, Tafa2, Tceal8, Tceal9, Tcerg1, Tcp1, Thoc7, Tlk1, Tm9sf3, Tmed10,
Tmeff1, Tmsb10, Top1, Top2b, Tpm3, Trappc6b, U2surp, Ube2d1, Ube2r2, Ube2v1, Ube2v2, Ubqln2, Vapa, Vdac1, Vma21, Wasf1, Xrn2, Ybx1, Ywhab, Ywhae, Ywhaz, Zc3h15, Zfand5, Zfp638, Zrsr2

Down-regulated or lower (250):
Aars2 Aatk Abca2 Abca7 Abhd2 Abl1 AC152063.15 Acap3 Adam19 Adamts10 Adat3 Adcy6 Adgrb2 Agrn Amdhd2 Ampd2 Ankrd52 Anks3 Arhgef1 Arhgef40 Atp13a1 Atp5mf Atp8b2 Bltp2 Cacna1b
Cacna1h Capn15 Carmil3 Caskin1 Cbx6 Ccdc157 Cdan1 Cdh24 Cds2 Celf3 Celsr3 Cenpb Chd5 Chpf2 Chrd Cluh Cog2 Commd4 Coro1b Crocc Crtc1 Csmd2 Cul9 Dab2ip Dcaf15
Dchs1 Dcph1 Dennd6b Dgat1 Dgkq Dhx30 Dip2a Dlk2 Dnaaf9 Dnah17 Dock6 Dpep2 Dvl3 Dyrk1b E4f1 Egln2 Ehmt2 Eif2d Emc1 Epha10 Epha8 Ermard Fastk Fbxl16 Fbxl18
Fbxl19 Fbxw5 Fhip2b Flnb Fyco1 Gdi1 Ggt7 Gigyf1 Gm11225 Gm15801 Gm38356 Gm4034 Gm5388 Gm8783 Gmip Gpr107 Gpr162 Gprin2 Gps1 Grcc10 Gtpbp3 Hdac10 Hdac5 Hectd4 Hic2
Igdcc4 Igsf9 Igsf9b Ints1 Jag2 Kcnq2 Klhdc8b Klhl17 Klhl31 Kmt2d Krabd3 L3mbtl1 Lama5 Leng8 Lime1 Lipe Llgl1 Lrfn4 Lrp1 Lrp3 Mafg Man2a2 Map3k3 Mapk8ip3 Mau2
Megf8 Mier2 Miga2 Mllt6 Mrgprc2-ps Mroh1 Mthfr Mxd4 Myo9b Nat8l Ncln Nfasc Nrbp2 Nup210 Ogfod2 P3h3 Pcbp4 Pcnx2 Pcnx3 Pcsk7 Pfas Pigo Pik3c2b Pkdcc Pkn1
Plec Plekha7 Plekhm2 Plppr3 Plxnb1 Pnpla6 Podxl2 Ppm1f Ppp1r16a Ppp1r16b Ppp6r1 Ppp6r2 Prdm10 Prdm11 Pkd1 Ptpn18 Ptpru Pwwp3a Rab11fip3 Rab40c Radil Rai1 Rfx1 Rgl2 Rhbdf1
Rhbdl1 Rnf123 Rnpepl1 Rpl27 Rps18-ps1 Rps2-ps10 Rps29 Sbf1 Scrib Sema6c Sft2d1 Sh3bp5l Sh3glb2 Shank1 Shkbp1 Slc11a2 Slc12a9 Slc25a42 Slc27a1 Slc39a3 Slc43a2 Slc75a1 Slx1b Smg5 Snapc4
Snx11 Socs7 Spns1 Src Srf Stard9 Stk11ip Sun1 Szt2 Taok2 Tbc1d13 Tbc1d16 Tbc1d2b Tbkbp1 Tbl3 Tecpr1 Tef Telo2 Thg1l Tm7sf2 Tmem161a Tmem208 Tmem214 Tmem259 Tmem80
Tmem8b Tnfrsf18 Tnk2 Tpra1 Trabd Traf7 Trim41 Trrap Tspoap1 Tubgcp6 Vash1 Vasn Wdr24 Wdr4 Xkr7 Xrcc3 Yeats2 Zbtb47 Zdhhc1 Zdhhc8 Zfp276 Zfp512b Zfyve27 Zswim8 Zzef1
